Organism: Homo sapiens
Source: Harmonizome dataset LINCS L1000 CMAP Signatures of Differentially Expressed Genes for Small Molecules
Set type: small molecule perturbation
Association: gene-small molecule associations by differential expression of gene following small molecule perturbation
Measurement: gene expression by L1000 assay

Increased expression (38):
- 1060P11.3
- AKR1B10 (aldo-keto reductase family 1 member B10)
- ASNS (asparagine synthetase (glutamine-hydrolyzing))
- BBOX1 (gamma-butyrobetaine hydroxylase 1)
- BEX1 (brain expressed X-linked 1)
- CLIC4 (CLIC family member 4)
- COPA (coat protein complex I subunit alpha)
- DDIT4 (DNA damage inducible transcript 4)
- DHCR7 (7-dehydrocholesterol reductase)
- EZR (ezrin)
- FASN (fatty acid synthase)
- FCER1A (Fc epsilon receptor Ia)
- G6PD (glucose-6-phosphate dehydrogenase)
- HERPUD1 (homocysteine inducible ER protein with ubiquitin like domain 1)
- HLA-B (major histocompatibility complex, class I, B)
- HMOX1 (heme oxygenase 1)
- HOOK2 (hook microtubule tethering protein 2)
- IER3 (immediate early response 3)
- IMPA2 (inositol monophosphatase 2)
- KLF6 (KLF transcription factor 6)
- KLF9 (KLF transcription factor 9)
- MAP7 (microtubule associated protein 7)
- MCL1 (MCL1 apoptosis regulator, BCL2 family member)
- NREP (neuronal regeneration related protein)
- PCK1 (phosphoenolpyruvate carboxykinase 1)
- PDLIM5 (PDZ and LIM domain 5)
- RCAN1 (regulator of calcineurin 1)
- SCD (stearoyl-CoA desaturase)
- SCGB2A2 (secretoglobin family 2A member 2)
- SLC75A1 (solute carrier family 75 member 1)
- SUPV3L1 (Suv3 like RNA helicase)
- TKT (transketolase)
- TPP1 (tripeptidyl peptidase 1)
- TRIB3 (tribbles pseudokinase 3)
- VEGFA (vascular endothelial growth factor A)
- VIM (vimentin)
- VNN1 (vanin 1)
- WARS1 (tryptophanyl-tRNA synthetase 1)

Decreased expression (33):
- RPS11 (ribosomal protein S11)
- LEF1 (lymphoid enhancer binding factor 1)
- LGR5 (leucine rich repeat containing G protein-coupled receptor 5)
- ISG15 (ISG15 ubiquitin like modifier)
- PLLP (plasmolipin)
- C3 (complement C3)
- TFPI2 (tissue factor pathway inhibitor 2)
- CD163 (CD163 molecule)
- GMPR (guanosine monophosphate reductase)
- REEP1 (receptor accessory protein 1)
- C1orf116 (chromosome 1 open reading frame 116)
- MAN1C1 (mannosidase alpha class 1C member 1)
- CYP4B1 (cytochrome P450 family 4 subfamily B member 1)
- EIF1AY (eukaryotic translation initiation factor 1A Y-linked)
- SCNN1A (sodium channel epithelial 1 subunit alpha)
- C1R (complement C1r)
- PCP4 (Purkinje cell protein 4)
- CD9 (CD9 molecule)
- RABGAP1L (RAB GTPase activating protein 1 like)
- IFI6 (interferon alpha inducible protein 6)
- RRM2 (ribonucleotide reductase regulatory subunit M2)
- GNPTAB (N-acetylglucosamine-1-phosphate transferase subunits alpha and beta)
- C1S (complement C1s)
- ACTG2 (actin gamma 2, smooth muscle)
- VAMP8 (vesicle associated membrane protein 8)
- C7 (complement C7)
- ACTA2 (actin alpha 2, smooth muscle)
- FBLN1 (fibulin 1)
- MSH6 (mutS homolog 6)
- KDM5D (lysine demethylase 5D)
- ADGRG2 (adhesion G protein-coupled receptor G2)
- SERINC5 (serine incorporator 5)
- PTCH1 (patched 1)

Gene list: BRD-K51683034_-666_MCF7_6.0_h_10.0_um
